Organism: Homo sapiens
Source: Enrichr library Kinase Perturbations from GEO
Set type: genes differentially expressed after knockdown, knockout, mutation or overexpression of the named gene
Resource: http://www.ncbi.nlm.nih.gov/geo/

Up-regulated or higher (300):
PIGK, USP9X, BNIP3L, ARPC1A, NDUFS3, ASB8, QRSL1, NDUFB7, GOLGA3, TFRC, ATP6V1D, SLC4A5, RABEP2, SHMT1, PLA2G7, SHROOM1, MCOLN3, EBP, RIN3, ANGPTL3, STK40, ZYX, CTSH, H2AZ2, CSDE1,
GC, MRGPRX1, GRTP1, CABP2, HDGFL2, NME2, NIPA2, ZNF654, IL25, MPZL1, FFAR1, DERL2, GFOD2, RNF6, NUS1, ADGRG3, MAPK8, FBXO27, PRPF40B, EDNRA, UBQLN3, CAT, CEMIP2, THAP4, KLHL26,
RNF111, SDHC, CLEC1B, SMYD2, SCRN1, KLK6, LETM2, SMPD2, RAPGEF4, MYOZ2, TF, SLC22A7, SELENOP, MRPL9, ERGIC3, KCNJ4, HCRTR1, RAPGEF2, DAP3, ARPC5, ABCE1, GABRP, PPP1R8, RFX4, KCNAB3,
PGRMC1, SYAP1, SOD1, EIPR1, ITPR1, C9, CNTF, UAP1, RAB8A, ANKRD17, HSP90B1, CIAPIN1, RNF20, TMEM14C, KGD4, ZBTB40, MYRIP, ZFTRAF1, MIER3, ACRBP, MAF1, ELK3, TCTA, COLGALT1, STMN3,
DOLPP1, STX7, DFFA, S100A16, LTAP1, GORASP1, PFKM, DPAGT1, GSTO1, AMDHD1, FYRD1, ROPN1L, SLC20A2, USP30, PLA2G12A, MYDGF, TMCC2, ZNF414, ASTN2, CHPT1, BCOR, PEX11A, H2AC17, ZFYVE21, CSAD,
MBD3, TUBA1C, ESR1, VSTM2A, HOXB7, COLEC11, PALS2, AP3M2, CREB3L2, FIGN, RGS19, PAIP2, ABHD10, PIAS1, FBXW7, KLF12, ZFYVE16, GABARAP, ADAM12, ANKMY2, STOM, PPP2CB, RNASET2, TSC1, POP5,
APOA1, RAB35, MFSD1, FBXO42, ADRA2B, UPF2, ING4, BSX, CELSR1, PRDX1, MED22, SNTA1, HECTD3, DUSP11, CD22, BFAR, PFKFB1, IL12RB1, SLC7A7, PLSCR1, BFSP2, OAZ1, CLEC4G, DNAJB13, IFNA4,
GRHPR, DIS3L, MRPS24, AMFR, HCCS, SDHAF4, RMND1, ABCB11, KCNQ5, GATAD2B, ATP5F1C, CNTNAP1, SLC39A11, BCL7B, NME6, TNNT1, DCTN2, BAIAP2, OSBPL11, RHBDL3, SEMA4A, ADARB1, RAI1, COLEC10, SERPINA1,
PLXNA2, AOX1, RPS20, MPDU1, UPP2, RANGAP1, RPIA, GALP, VEGFA, TRIM45, HIGD1A, PDHA1, TRMT5, LRCH1, COPS7A, DBR1, AKR7A2, METAP1, ORMDL1, MAP2K3, ACOT8, AK2, MGST1, DTD1, CD7,
PHC2, FBXO3, MDH2, PREB, RAMP3, RASSF7, OTUD6B, REX1BD, NR6A1, MACIR, SSH2, USP47, GCLM, ANKRD27, MLF1, ZNF318, COL6A1, PEX19, CREBBP, EMID1, NDUFV1, IL1B, POLR3F, BAZ1A, VPS25,
CREBL2, TBX20, TMEM38B, BRD10, TRMU, ZBTB43, RNF135, BTBD6, PRKAR1A, OR52A1, FHL1, PPP1R3F, C8orf33, GSTP1, PRKCZ, DNALI1, ATP8B3, MYL1, ALB, ENY2, RAB36, TNXB, PPIA, NAXE, CFAP298,
UGDH, GCAT, FABP1, SNX10, GLG1, MAP3K21, CA3, SETD3, WASF2, DEPDC5, CANX, PLEKHG1, FLOT2, CD63, SERTAD2, TOPORS, SLC30A5, RXFP2, ZFP64, CTSC, GHRL, APOF, PON2, METTL9, UXT

Down-regulated or lower (300):
PLPP7, CSRP2, GNB4, GADL1, NFATC3, AP3B1, PSMC1, SLC39A13, SF3A3, USP22, NUBP2, L2HGDH, SYPL2, H3C10, TMEM101, GRAMD1A, ARHGAP18, CCND1, CPN2, CUL3, ATP6V0A1, STX1A, ZNF496, ITIH3, KBTBD2,
RGL1, C5orf15, RHBG, COG1, DPYSL2, FAIM, NUMA1, CAVIN1, ABCG8, CCDC121, FPGS, LRPAP1, IGSF21, CLK4, LDB3, TLK2, PDIA5, RAF1, NQO2, UBAC2, MYG1, TMPO, TOP2B, IARS2, ST7,
LGALS8, COASY, MED1, TEKT3, ALOXE3, SLC25A29, LIME1, DLG3, BCL7C, AGPAT2, CAMK1D, ERO1A, MIF4GD, EIF4B, UBE3C, DALRD3, SLC36A4, ARL5A, NGEF, IL17D, BCL2A1, PRKCSH, UPF3A, CCDC22, SH3BP2,
ITGA7, CYP3A7, LIPI, THAP11, PXMP4, ADIPOR2, KIFC3, ADGRG1, CHKA, UBE2I, RBBP7, ACSL4, ZNF644, ZNF638, STAG1, TCEA2, TTC13, CAMK2D, BABAM2, MYSM1, LONP1, LAS1L, SNX9, DDX3Y, KEAP1,
ABCB10, AZI2, STXBP1, TK2, TCOF1, PHKG2, GLO1, PPM1K, OLFML3, INSIG2, TSPYL1, DDX20, ARAF, ACSF3, VANGL1, HHEX, KRT34, BIRC3, CCDC117, CALML3, RNF4, TBC1D7, ZDHHC9, CHRAC1, PCGF3,
CLIP1, RFC1, CTBP1, ABCD3, TRARG1, PDE4DIP, CSF2RB, MAPKAP1, CD300C, NCKAP1L, GRB14, EEF1A2, PPY, RPL28, GALNT1, GLYAT, TCEA3, TRIP10, SLC25A10, ATXN7, PSME3, EXOC3, GGA2, MAP4K2, MCM7,
EIF4G1, RASA3, FTO, LY6G6C, LNX2, PRCP, SPRING1, EDEM2, TGS1, PEDS1, SRXN1, ARHGEF3, GATM, NDRG1, IPO4, MRFAP1, INPPL1, KRT75, DAAM2, C2orf72, ASB13, RORC, PYGL, HLA-E, MRPL37,
SCP2, SCAND1, BICD2, C1RL, ARF3, APPL1, STEAP4, GALT, CIAO1, SLC43A3, MYC, ETHE1, PNPLA8, FKBP1A, PDZK1, TNFRSF1A, GSPT1, PKN1, KLF4, SLC19A2, BNIP3, ADSS1, TUT7, ENDOD1, CACNA1B,
YWHAZ, MSH6, TRAP1, LRTM1, ALDH8A1, PJA1, TBCD, MTX1, ZHX3, FBXO8, PRICKLE1, ISG20L2, PCDHGB4, MRPS15, S100A5, LZIC, SLC30A10, RADX, HPN, EDC4, RHOA, TJP2, SHMT2, GALNT11, PIK3AP1,
PFDN1, MAPK1, EXOC3L1, ATP7A, PAK1, PMPCA, WWP2, WWOX, PSMD11, TNFSF13, SNRPN, GFM1, SOS1, DDB2, ZDHHC3, CNOT9, ATOH8, RNF14, FGD5, HERC1, SUSD6, PALMD, CYP4F8, HEATR3, FADS2,
RABL3, BCLAF1, CAB39, RORA, SERPINA3, TCF12, PPM1B, WWTR1, EGLN1, DPP6, SLC9D1, RGL3, MMUT, OR4D10, ATXN10, XRN2, CDCA3, IGFBP1, RAD17, UVRAG, METTL26, MYO1B, TWIST2, VSTM2L, SMO,
SLC25A30, ERCC1, SLMAP, ARHGEF19, SPRY1, GCLC, G6PC1, ABCB8, C21orf91, ARHGEF5, UNKL, RRAGC, SMARCA1, CLDN3, ETNK2, CPOX, ABCA4, AARS1, HSPD1, ACAA2, FOXL1, SYNGR4, AQP11, CYB5D2, PHLDB2

Gene list: MET_knockout_261_GSE8747
Study: GSE8747
